Set: CPC011 VCAP 24H-crotamiton-10.0
Species: Homo sapiens
Database: Enrichr library LINCS L1000 Chem Pert
Set type: genes differentially expressed after treatment with a drug or compound
Resource: https://clue.io/

Up-regulated or higher (21):
NALF2, ZNF83, TSPAN6, PEX1, NPAS1, LSM14A, MRPL24, CORO1A, PROS1, CENPQ, DCPS, VIPAS39, FAM234B, BBIP1, CCDC40, HLA-DRA, DAXX, C9, CCDC33, KLHL22, CYP2A7

Down-regulated or lower (19):
- ABCA1 (ATP binding cassette subfamily A member 1)
- AKT1 (AKT serine/threonine kinase 1)
- BTF3P11 (basic transcription factor 3 pseudogene 11)
- CACNA1I (calcium voltage-gated channel subunit alpha1 I)
- CASP6 (caspase 6)
- CCDC144A (coiled-coil domain containing 144A)
- CDKN2D (cyclin dependent kinase inhibitor 2D)
- CUL9 (cullin 9)
- GAPDH (glyceraldehyde-3-phosphate dehydrogenase)
- IL6ST (interleukin 6 cytokine family signal transducer)
- KAZALD1 (Kazal type serine peptidase inhibitor domain 1)
- KIF5C (kinesin family member 5C)
- LHCGR (luteinizing hormone/choriogonadotropin receptor)
- NR0B1 (nuclear receptor subfamily 0 group B member 1)
- NRXN3 (neurexin 3)
- PAK4 (p21 (RAC1) activated kinase 4)
- PLS1 (plastin 1)
- TBC1D1 (TBC1 domain family member 1)
- USP22 (ubiquitin specific peptidase 22)
